# Dichlorphenamide

Organism: Homo sapiens
Source: Harmonizome dataset DeepCoverMOA Drug Mechanisms of Action
Set type: drug perturbation
Association: gene-small molecule associations by differential expression of gene following small molecule perturbation
Measurement: protein expression by mass spectrometry

High expression (100):
- JPT1 (Jupiter microtubule associated homolog 1)
- RPL31 (ribosomal protein L31)
- ZNF92 (zinc finger protein 92)
- ZNF799 (zinc finger protein 799)
- DXO (decapping exoribonuclease)
- CCDC112 (coiled-coil domain containing 112)
- CACNA1E (calcium voltage-gated channel subunit alpha1 E)
- ANKRD36C (ankyrin repeat domain 36C)
- PRMT2IP (PRMT2 interacting protein)
- DNAH1 (dynein axonemal heavy chain 1)
- ASTE1 (asteroid structure-specific endonuclease 1)
- ENO1 (enolase 1)
- NCAM1 (neural cell adhesion molecule 1)
- CAMKMT (calmodulin-lysine N-methyltransferase)
- ATP5PF (ATP synthase peripheral stalk subunit F6)
- SULF2 (sulfatase 2)
- YAP1 (Yes1 associated transcriptional regulator)
- PPHLN1 (periphilin 1)
- RUBCN (rubicon autophagy regulator)
- FBXL17 (F-box and leucine rich repeat protein 17)
- ZNF721 (zinc finger protein 721)
- HIF1A (hypoxia inducible factor 1 subunit alpha)
- ALK (ALK receptor tyrosine kinase)
- COL17A1 (collagen type XVII alpha 1 chain)
- CCDC102A (coiled-coil domain containing 102A)
- MEF2A (myocyte enhancer factor 2A)
- ETS2 (ETS proto-oncogene 2, transcription factor)
- SERF2 (small EDRK-rich factor 2)
- PGK2 (phosphoglycerate kinase 2)
- CDC26 (cell division cycle 26)
- ZBTB38 (zinc finger and BTB domain containing 38)
- SH2B2 (SH2B adaptor protein 2)
- CCDC85B (coiled-coil domain containing 85B)
- ADPRH (ADP-ribosylarginine hydrolase)
- PIP4P2 (phosphatidylinositol-4,5-bisphosphate 4-phosphatase 2)
- ARHGEF39 (Rho guanine nucleotide exchange factor 39)
- PML (PML nuclear body scaffold)
- CENATAC (centrosomal AT-AC splicing factor)
- SNX29 (sorting nexin 29)
- PLEC (plectin)
- TRANK1 (tetratricopeptide repeat and ankyrin repeat containing 1)
- MED10 (mediator complex subunit 10)
- TNFAIP1 (TNF alpha induced protein 1)
- TIMM22 (translocase of inner mitochondrial membrane 22)
- ZNF511 (zinc finger protein 511)
- RIN3 (Ras and Rab interactor 3)
- PSMD4 (proteasome 26S subunit ubiquitin receptor, non-ATPase 4)
- PTTG1IP (PTTG1 interacting protein)
- SPC24 (SPC24 component of NDC80 kinetochore complex)
- BSN (bassoon presynaptic cytomatrix protein)
- CHCHD2P9 (coiled-coil-helix-coiled-coil-helix domain containing 2 pseudogene 9)
- CELSR2 (cadherin EGF LAG seven-pass G-type receptor 2)
- PHC1 (polyhomeotic homolog 1)
- NEIL1 (nei like DNA glycosylase 1)
- MIPOL1 (mirror-image polydactyly 1)
- ZNF600 (zinc finger protein 600)
- SPIN2B (spindlin family member 2B)
- FBXO34 (F-box protein 34)
- MCFD2 (multiple coagulation factor deficiency 2, ER cargo receptor complex subunit)
- HSBP1 (heat shock factor binding protein 1)
- ERCC8 (ERCC excision repair 8, CSA ubiquitin ligase complex subunit)
- ZNF417 (zinc finger protein 417)
- HNRNPA1 (heterogeneous nuclear ribonucleoprotein A1)
- TMEM87B (transmembrane protein 87B)
- DERPC (DERPC proline and glycine rich nuclear protein)
- TKFC (triokinase and FMN cyclase)
- ZNF525 (zinc finger protein 525)
- PIP (prolactin induced protein)
- RMI2 (RecQ mediated genome instability 2)
- FASTK (Fas activated serine/threonine kinase)
- SGCB (sarcoglycan beta)
- IL17RB (interleukin 17 receptor B)
- TRMT44 (tRNA methyltransferase 44 homolog)
- GALNT18 (polypeptide N-acetylgalactosaminyltransferase 18)
- CCDC150 (coiled-coil domain containing 150)
- RARG (retinoic acid receptor gamma)
- RARA (retinoic acid receptor alpha)
- SLC66A2 (solute carrier family 66 member 2)
- ATG101 (autophagy related 101)
- DOLPP1 (dolichyldiphosphatase 1)
- APEX2 (apurinic/apyrimidinic endodeoxyribonuclease 2)
- PFDN1 (prefoldin subunit 1)
- PLEKHG1 (pleckstrin homology and RhoGEF domain containing G1)
- PLAUR (plasminogen activator, urokinase receptor)
- RNF2 (ring finger protein 2)
- HOXA9 (homeobox A9)
- UHMK1 (U2AF homology motif kinase 1)
- CHCHD4 (coiled-coil-helix-coiled-coil-helix domain containing 4)
- STK16 (serine/threonine kinase 16)
- XBP1 (X-box binding protein 1)
- LGALSL (galectin like)
- SUPT3H (SPT3 homolog, SAGA and STAGA complex component)
- WDR24 (WD repeat domain 24)
- HES1 (hes family bHLH transcription factor 1)
- KLHL9 (kelch like family member 9)
- AMPD1 (adenosine monophosphate deaminase 1)
- MAP3K5 (mitogen-activated protein kinase kinase kinase 5)
- KMT2E (lysine methyltransferase 2E (inactive))
- AZGP1 (alpha-2-glycoprotein 1, zinc-binding)
- LCORL (ligand dependent nuclear receptor corepressor like)

Low expression (98):
- PEX7 (peroxisomal biogenesis factor 7)
- NAV2 (neuron navigator 2)
- SAXO6 (stabilizer of axonemal microtubules 6)
- LRP12 (LDL receptor related protein 12)
- ABCA12 (ATP binding cassette subfamily A member 12)
- KLHL23 (kelch like family member 23)
- OSBPL1A (oxysterol binding protein like 1A)
- C2orf72 (chromosome 2 open reading frame 72)
- PABPN1 (poly(A) binding protein nuclear 1)
- SLC6A8 (solute carrier family 6 member 8)
- ARID3A (AT-rich interaction domain 3A)
- FBXL3 (F-box and leucine rich repeat protein 3)
- CES2 (carboxylesterase 2)
- ATG10 (autophagy related 10)
- TMEM41B (transmembrane protein 41B)
- ADGRV1 (adhesion G protein-coupled receptor V1)
- POLQ (DNA polymerase theta)
- PRKCH (protein kinase C eta)
- VCF1 (VCP nuclear cofactor family member 1)
- CERK (ceramide kinase)
- F2RL1 (F2R like trypsin receptor 1)
- ENOX1 (ecto-NOX disulfide-thiol exchanger 1)
- GK5 (glycerol kinase 5)
- PLA2G6 (phospholipase A2 group VI)
- MYO18B (myosin XVIIIB)
- RNF170 (ring finger protein 170)
- EPDR1 (ependymin related 1)
- SHC4 (SHC adaptor protein 4)
- KDELR3 (KDEL endoplasmic reticulum protein retention receptor 3)
- PARP8 (poly(ADP-ribose) polymerase family member 8)
- ECM1 (extracellular matrix protein 1)
- SERPINI1 (serpin family I member 1)
- TAF1L (TATA-box binding protein associated factor 1 like)
- FHIP1A (FHF complex subunit HOOK interacting protein 1A)
- SLC11A2 (solute carrier family 11 member 2)
- LINS1 (lines homolog 1)
- IGFBP5 (insulin like growth factor binding protein 5)
- AREL1 (apoptosis resistant E3 ubiquitin protein ligase 1)
- PSEN2 (presenilin 2)
- COA4 (cytochrome c oxidase assembly factor 4 homolog)
- PABIR1 (PP2A Aalpha (PPP2R1A) and B55A (PPP2R2A) interacting phosphatase regulator 1)
- CDC25A (cell division cycle 25A)
- RELCH (RAB11 binding and LisH domain, coiled-coil and HEAT repeat containing)
- IRF7 (interferon regulatory factor 7)
- PDE7A (phosphodiesterase 7A)
- ERBB3 (erb-b2 receptor tyrosine kinase 3)
- GRAMD4 (GRAM domain containing 4)
- TTYH2 (tweety family member 2)
- AFF3 (ALF transcription elongation factor 3)
- TMEM160 (transmembrane protein 160)
- SCAND1 (SCAN domain containing 1)
- CYBA (cytochrome b-245 alpha chain)
- UBE2L6 (ubiquitin conjugating enzyme E2 L6)
- PIGU (phosphatidylinositol glycan anchor biosynthesis class U)
- GPR161 (G protein-coupled receptor 161)
- NDFIP1 (Nedd4 family interacting protein 1)
- SMAP1 (small ArfGAP 1)
- GRB10 (growth factor receptor bound protein 10)
- KDM4D (lysine demethylase 4D)
- ITFG2 (integrin alpha FG-GAP repeat containing 2)
- SPATA2 (spermatogenesis associated 2)
- OTC (ornithine transcarbamylase)
- KCTD12 (potassium channel tetramerization domain containing 12)
- TMEM192 (transmembrane protein 192)
- SELENOW (selenoprotein W)
- MIEF1 (mitochondrial elongation factor 1)
- FAM89A (family with sequence similarity 89 member A)
- RAB11FIP2 (RAB11 family interacting protein 2)
- KCTD21 (potassium channel tetramerization domain containing 21)
- FRRS1 (ferric chelate reductase 1)
- SGMS2 (sphingomyelin synthase 2)
- KLF4 (KLF transcription factor 4)
- CLASP2 (cytoplasmic linker associated protein 2)
- ZNF275 (zinc finger protein 275)
- WWOX (WW domain containing oxidoreductase)
- DNPEP (aspartyl aminopeptidase)
- ZCCHC14 (zinc finger CCHC-type containing 14)
- ZNF618 (zinc finger protein 618)
- ZSCAN32 (zinc finger and SCAN domain containing 32)
- MYL3 (myosin light chain 3)
- CLCN3 (Cl-/H+ antiporter 3)
- PCNX1 (pecanex 1)
- PTGES (prostaglandin E synthase)
- APOB (apolipoprotein B)
- HEXIM2 (HEXIM P-TEFb complex subunit 2)
- JMJD4 (jumonji domain containing 4)
- FUNDC1 (FUN14 domain containing 1)
- CNTNAP1 (contactin associated protein 1)
- SPIDR (scaffold protein involved in DNA repair)
- DGAT1 (diacylglycerol O-acyltransferase 1)
- CSNK1G2 (casein kinase 1 gamma 2)
- DHRS2 (dehydrogenase/reductase 2)
- FEM1C (fem-1 homolog C)
- DPP4 (dipeptidyl peptidase 4)
- PHF1 (PHD finger protein 1)
- SLC26A6 (solute carrier family 26 member 6)
- OSBPL7 (oxysterol binding protein like 7)
- S100A5 (S100 calcium binding protein A5)

Link: https://pubchem.ncbi.nlm.nih.gov/compound/3038
